Organism: Homo sapiens
Source: Enrichr library RNAseq Automatic GEO Signatures Human
Set type: genes differentially expressed between conditions of a GEO RNA-seq study

Up-regulated or higher (250):
ORAI2, CCDC88C, DGKD, HHEX, AKNA, ZNF587B, TENT5C, ZC3H11D, LYN, SRSF10, WDPCP, ATP2B1, PSD4, ARHGAP25, VAV3, ELF4, ZNF736, SMC4, IRAG2, LDLRAD4, GPR160, EREG, RASSF5, RIN3, RHOF,
ZNF891, AL023806.1, EFHD2, FCAR, PRMT2IP, TBC1D27P, MYO1G, GGA2, TRIM38, PTPN7, RAB11FIP1, IRF4, CYP3A5, SMCHD1, SLC12A6, ITSN2, PLEKHM1P1, ZBTB43, NUP50, SH2B3, IL2RG, P2RX1, FOXP1, SLC43A2, FXYD5,
LRRFIP1, NLRP1, NLRC5, HNRNPA1P54, CD79A, EMP3, RP11-345J4.5, TET2, CASP8, RESF1, USP3, VHL, ZNF586, IKZF3, MPHOSPH9, IKZF1, TTC7A, TRIM59, CYB5R4, TMEM45A, ATP2A3, PHACTR1, STXBP2, TACC3, KYNU,
ZNF107, SLC6A6, PDE4B, ZNF814, ADAMTSL3, PDE4D, NRAS, SMCR8, CCDC85C, SPN, RCOR1, ATAD2B, HECA, SINHCAF, MCUB, RBM15, USP15, MYBL2, TOPBP1, ADGRE2, NGLY1, KIAA1328, GRK2, AGFG1, LIMD2,
ADPGK, ARID3A, AGTPBP1, EML4, EPB41, CLINT1, PLCG2, MPP1, BLM, KDM5A, IL4R, P2RX5-TAX1BP3, CSF2RB, PPP6R1, RCC2, BLOC1S6, ELF1, NDST2, MSI2, TNFRSF13C, SIDT1, ITGA4, RREB1, JARID2, PABPC1,
NOPCHAP1, FGR, MAP3K2, DDX39A, QSOX2, PARP15, HIF1A, CKAP2, DOK3, TNFRSF13B, ARL4C, ARHGAP45, GPCPD1, GALNT6, ZNF154, INPP5D, ZNF121, SULT1B1, SP100, SNRPA1, RBM38, KIF21B, HIP1R, AP5B1, NFKBID,
TRABD, PIK3AP1, KCNAB2, SPI1, RAPGEF1, MDM4, ADGRE5, SLC38A1, SLC11A1, RABGGTB, TBC1D8B, PRPF38B, RASGEF1B, APOBR, ATP11B, GNB5, ING3, HSH2D, MOB1A, CYRIB, LCP1, ILF3, CYSLTR1, RUNX1, PSME4,
TMEM212, CD2AP, TSPOAP1, RPAP2, BCL2L11, RAP2C, FMNL1, TMEM131L, CCDC69, ADAM8, FRK, KPNA5, NBEAL2, STK17B, LBR, PHIP, PAG1, PDK1, SPOCK2, ZNF394, TOM1, CCDC186, ICOSLG, STK4, GABPB1,
MXD1, PROSER1, SRGN, DDHD1, LAPTM5, PTPRC, MALT1, RILPL2, DENND3, GEN1, SEPTIN6, TTYH3, SLC16A6, CDC42SE2, MACROH2A1, RNF125, CTDP1, SPIB, CHEK1, NCOA3, SEMA4D, VASP, SLC37A1, PPIF, FAM241A,
BOD1L1, NOD2, MACF1, TFRC, EDEM1, UHRF2, PARVB, MIPOL1, MICB, PTGER2, PTK2B, TGFB1, EMILIN2, SMG1P1, SIGLEC14, MORC4, JAK3, CFAP54, PRRC2C, CYTH1, PDE3B, ERVK3-1, MIS18BP1, SIRT7, ZNF207

Down-regulated or lower (250):
NHERF2, SEC14L5, PDGFRB, PARVA, SH3D19, KCNMB4, PRELP, AZGP1, ATP1A2, PTPRU, DAG1, DIXDC1, CHST3, STARD13, SH3TC2, LTBP4, PLAT, SCRN1, SMTN, RELN, HSPB2, CLIP2, SMARCA1, PGRMC1, ARHGEF17,
IGSF11, CAPN5, CAB39L, RHOJ, SGCB, RNASE4, FGF7, FBXO17, ENDOD1, PDZD2, ARHGEF28, DIP2C, CERS1, B4GALNT3, P4HA2, GLDN, ARHGEF10, RGS11, COL16A1, PLEKHG5, FEZ1, COL5A3, SYDE1, GFAP, NID2,
PLEKHA4, RTKN, SEPTIN8, METRN, INF2, ABCA8, SASH1, C1orf198, PRKD1, PRDM16, ZNF532, MIA, GNG12, TNS2, LGI4, ARMCX1, MFAP3L, CADM4, FRMD1, FKBP10, NCMAP, TJP1, ARHGAP39, GULP1, PLAAT3,
MFAP4, SHC4, SPARCL1, DAB2IP, CSPG4, MTUS1, C1R, RHBDF1, NLGN2, MAG, MYH14, SPATS2L, UGT8, CTSF, EVC, TMPRSS5, PLSCR4, PAQR6, NDRG2, MATN2, DST, DAAM2, ZCCHC24, FXYD1, LMTK1,
UACA, FERMT2, CAV2, HDAC11, SBSPON, SSPN, SHISA4, CNN3, ADAMTS9, SCN7A, ERBB2, PHLDA3, PLPP1, ATL1, NDST1, CDC42BPB, CRYAB, CDH19, VWA1, TSPAN15, FN1, SNX24, PTPDC1, GAS2, KCNK12,
ABCA9, SOX8, PTPN13, MLIP, YAP1, PMP22, DDR2, ACSS3, GPC1, ITGB4, PLXNB3, SLITRK2, PRRG3, KIAA1755, PRX, MBP, SEMA5A, POU3F1, MXRA8, FXYD3, AFAP1L2, PEX5L, GPC3, SNX33, FA2H,
TNFRSF19, APOD, PPP1R9A, SGCE, GPSM1, GPM6B, SORBS1, SELENOW, TMOD2, HSPA2, HCN1, STK32A, MPZ, STON1, PTPN21, CTXND1, RAI14, CCDC9B, ERBB3, COL4A2, EPB41L2, CAVIN3, CADM1, COL28A1, ABCA2,
SEMA3B, ST6GALNAC2, DMD, CASKIN2, CLDN19, PMP2, RAB40B, PCYOX1, ZNF536, GALNT17, HSPA12A, LIMS2, C1S, BMP8B, SNTA1, PLEKHB1, HSPG2, CAV1, CALD1, SPTBN5, DCLK2, CSRP1, PRRG1, SOX2, LAMA4,
DCLK3, TTYH1, PARD3B, PACSIN3, FMNL2, WFS1, COL1A2, MMP28, ANTXR1, DCN, COPZ2, BCAS1, NRBP2, PROS1, ANK3, PODN, HTRA1, FAM114A1, FGF2, PLEKHA7, CHL1, COL15A1, WWTR1, CAVIN1, JAKMIP2,
KIRREL1, NRXN1, S100B, PLP1, LAMB1, CARD10, RASGEF1A, DENND2B, COL3A1, KANK4, FKBP9, CPXM2, PDPN, CBS, SHROOM3, SEPTIN10, GATM, TMEM132B, EPS8L2, DRP2, COL27A1, ADIRF, EHD2, FZD7, LAMA2

Gene set: Nerve Unravel Aspects Schwann GSE90711 1
Study: GSE90711
